# Belinostat

Organism: Homo sapiens
Source: Enrichr library LINCS L1000 Chem Pert Consensus Sigs
Set type: genes differentially expressed after treatment with a drug or compound
Resource: https://maayanlab.cloud/sigcom-lincs/#/Download

Up-regulated or higher (244):
HSD17B10, FASTKD5, ALDOB, NME7, ATP6V1A, ELOB, MYCBP, RNF128, WIPI1, RUVBL1, MOSPD3, PDE6D, PRSS3, TIMP3, ASPH, MT1X, ATP6V0D1, GM2A, BNIP3L, MYH10, GIPC1, GPN3, MPC2, CAV2, PEX11B,
FCGBP, GLRX, NELFE, ARHGEF3, COASY, CAP1, CDK2, CXCL5, TNC, NQO2, ARHGEF18, PLA2G15, ITGA3, POLR1D, GABARAPL2, SPINK2, ALDOC, PDCD6, TOMM70, ARF3, CRABP2, CSNK2B, ALDOA, STX7, NCAM1,
ATP6AP2, CLTB, MGST3, GCA, EMP2, S100A14, LTA4H, HCFC1R1, GBP2, POLR2L, TSEN34, ARHGAP29, JPT1, TPP1, ANKS1A, GNAI2, CIB1, POLD4, C1QTNF3, RNF167, VAT1, MMD, AKR1B10, MSRB1, PRKACA,
RUVBL2, HSPA1A, RAD9A, HPGD, RAB5C, JMJD6, CYB5A, SH3BGRL3, KLHDC3, RBKS, ATP6V0C, DCPH1, GUK1, TUBB2B, CPD, PBXIP1, SPSB3, TM7SF2, CGRRF1, SLC1A1, DAD1, CITED2, TAX1BP1, RAB11FIP1, DHRS2,
RABAC1, VPS35, SGCE, MAN1A1, PIK3R4, PSME2, GLO1, GCDH, ARL3, CST6, MARK4, IMPA2, ST3GAL5, ADRB2, MXI1, RPA3, ATP6V1E1, ACOT7, MVP, CMC2, GMCL1, TKTL1, ATG2A, NIT1, AAMDC,
PEX3, DCTN3, TSPAN13, UBE2S, POLG2, VAMP7, GATM, GOLGA7, DRAP1, WDR26, CLEC16A, EDNRB, PLIN2, CAPZB, ATP6V1C1, FABP7, MAOB, CRLF1, SNAP29, DHCR24, ZDHHC6, IFNGR1, IFT57, RNF5, SNRPD2,
TUFM, LPCAT1, SPCS1, CHMP5, KDELR1, ATP1A1, NEDD8, ITM2A, METRN, G6PD, LCMT1, TUBA4A, WDTC1, CD55, DEXI, ATP6V1D, CTSA, POP5, TUBB2A, CLDND1, SF3B5, NHERF1, TBX3, DPM1, PCMT1,
TSPAN4, ORMDL2, PRDX1, CCNG2, KLHL7, DNAJC12, UBL5, MAST3, ABCD3, IK, ZNF277, PPP4C, MSMO1, MCOLN1, PSME1, PEG10, TUBB4A, GDE1, GRN, TGFB1, MAGEA3, ATG3, CYB5R1, STUB1, SPTSSA,
HGF, EFHD1, PRDX2, TRAPPC4, NARF, CALCOCO2, DHX40, CYFIP2, AP2S1, HMG20B, MAN2B1, DHRS1, CDIPT, FOXO4, ZBTB18, CCND3, DSTN, NDUFB6, STK17A, LIPA, OLFM4, HECTD3, MAGEA6, SEPHS2, GPX3,
TBPL1, SKAP2, CETN2, NDUFB3, STAT1, BLVRB, ATOX1, ADCY9, SERPINB2, NOTCH2, PTPN1, SST, HEBP1, FAM117A, MFSD1, CNN3, MPC1, GSTA4, IFT27

Down-regulated or lower (247):
ABCC4, ACYP2, ADGRA3, ADI1, ADM, AK4, AKAP8, ALDH3A1, ALDH5A1, ANKRD10, ANP32B, ANXA1, APOBEC3B, ASNS, ASPN, ASPSCR1, ATF1, ATF5, ATP5MC2, AUTS2, AVEN, BAZ1A, BCLAF1, BIN1, CASC3,
CASD1, CBR3, CBS, CCNB2, CD93, CDK2AP1, CDK5R1, CEBPG, CIRBP, COL18A1, COL1A2, COL3A1, COL5A2, COL9A2, COMT, CRTAP, CTPS1, CTSK, CTSO, CXCL8, CYP1B1, DCTD, DDAH1, DLC1, DRAM1,
DUSP2, DYNC1I1, ECPAS, EGFL6, EIF5, ELF4, ENOSF1, EPCAM, FAM149A, FBXW4, FHL2, FKBP11, FOSL1, FOXM1, FXN, FXYD3, FZD10, GABRP, GAL, GALNT12, GALNT7, GBE1, GNPDA1, GOLM1, GPRC5A,
GPX1, GPX2, GPX7, GRB10, GSAP, GSTZ1, HACD1, HDDC2, HERC6, HERPUD1, HGD, HMGB1, HMGB2, HNRNPA1, HOXB6, HOXB7, HSPA8, HSPH1, ID1, IDO1, IFI35, IFITM3, IFNGR2, IGFBP1, ING3,
IRAK1, ISG20, ITGB5, JCHAIN, KEAP1, KMO, KRT13, KRT5, LAMP3, LAMP5, LANCL2, LGR5, LMNB1, LOX, LOXL2, LRRC41, LTF, LY6E, MAP2K6, MAP4K4, MAPK1IP1L, MCM9, MDK, MECOM, MFAP5,
MSLN, MSMB, MSRA, MTHFD2, MUC5B, MX1, MZT2A, NAXD, NDUFB2, NEK3, NETO2, NFKB1, NFKBIA, NKX3-1, NME4, NMI, NNT, NSMAF, NT5E, NUDT15, NUP58, NUPR1, OAS1, OAS2, OAS3,
ODC1, OGFOD3, P2RX4, P4HTM, PCBD1, PCCB, PCSK6, PDGFA, PFKL, PHF11, PHF2, PIR, PLAUR, PLBD1, PMF1, PSAT1, PSMB10, PTGIS, PTPN3, PUS7, PVALB, RABEP2, RAD23B, RBM5, RCN1,
REPIN1, RGCC, RGS4, RGS5, RPL10, RTP4, RXYLT1, S100A2, SCCPDH, SCGB2A1, SCUBE2, SEL1L3, SEMA3C, SENP6, SERPINF1, SERPINH1, SFRP4, SGCB, SH3YL1, SHMT2, SINHCAF, SLC16A1, SLC35F2, SLC3A2, SLC5A6,
SLC7A1, SLC7A11, SLCO1B3, SMYD2, SORBS2, SOX17, SPAG7, SPATA20, SPOCK1, SPR, SRSF5, SRSF7, ST7, STAT6, STC2, STEAP1, STEAP3, SULF1, SUMO3, SUV39H1, TEAD4, TIMELESS, TLK1, TMEM268, TNFAIP6,
TNNC1, TNPO1, TP53, TP53I3, TRAF1, TRIM22, TRIM29, TSPAN1, TSPAN8, TYMS, UBE2C, UCHL1, UFC1, UPF3B, USP22, VBP1, VOPP1, VTCN1, WSB2, XBP1, ZBED1, ZBTB38
